Organism: Homo sapiens
Source: Harmonizome dataset CMAP Signatures of Differentially Expressed Genes for Small Molecules
Set type: small molecule perturbation
Association: gene-small molecule associations by differential expression of gene following small molecule perturbation
Measurement: gene expression by microarray

Increased expression (100):
- FURIN (furin, paired basic amino acid cleaving enzyme)
- CCL20 (C-C motif chemokine ligand 20)
- SOS1 (SOS Ras/Rac guanine nucleotide exchange factor 1)
- HFE (homeostatic iron regulator)
- SLC4A1 (solute carrier family 4 member 1 (Diego blood group))
- ZNF160 (zinc finger protein 160)
- GAB2 (GRB2 associated binding protein 2)
- ZBTB43 (zinc finger and BTB domain containing 43)
- BMP7 (bone morphogenetic protein 7)
- ITGA7 (integrin subunit alpha 7)
- NDUFS8 (NADH:ubiquinone oxidoreductase core subunit S8)
- ALDH1L1 (aldehyde dehydrogenase 1 family member L1)
- MAP2K5 (mitogen-activated protein kinase kinase 5)
- SARM1 (sterile alpha and TIR motif containing 1)
- FANCF (FA complementation group F)
- ADISSP (adipose secreted signaling protein)
- PRKAG2 (protein kinase AMP-activated non-catalytic subunit gamma 2)
- RRBP1 (ribosome binding protein 1)
- CBL (Cbl proto-oncogene)
- GSS (glutathione synthetase)
- LRCH1 (leucine rich repeats and calponin homology domain containing 1)
- CYB561 (cytochrome b561)
- ADAMTS13 (ADAM metallopeptidase with thrombospondin type 1 motif 13)
- CNNM2 (cyclin and CBS domain divalent metal cation transport mediator 2)
- EFEMP2 (EGF-like fibulin extracellular matrix protein 2)
- PKMYT1 (protein kinase, membrane associated tyrosine/threonine 1)
- MTCL2 (microtubule crosslinking factor 2)
- KHK (ketohexokinase)
- SLC67A1-AS (SLC67A1 antisense RNA)
- PLPPR2 (phospholipid phosphatase related 2)
- COQ4 (coenzyme Q4)
- AMBRA1 (autophagy and beclin 1 regulator 1)
- MCAM (melanoma cell adhesion molecule)
- ENOSF1 (enolase superfamily member 1)
- EIF2AK1 (eukaryotic translation initiation factor 2 alpha kinase 1)
- RPS11 (ribosomal protein S11)
- HUS1 (HUS1 checkpoint clamp component)
- LAD1 (ladinin 1)
- ICAM3 (intercellular adhesion molecule 3)
- PSMD11 (proteasome 26S subunit, non-ATPase 11)
- NCOA3 (nuclear receptor coactivator 3)
- SPOUT1 (SPOUT domain containing methyltransferase 1)
- PIAS4 (protein inhibitor of activated STAT 4)
- SPN (sialophorin)
- GABRR2 (gamma-aminobutyric acid type A receptor subunit rho2)
- TMEM127 (transmembrane protein 127)
- VILL (villin like)
- MTRF1L (mitochondrial translation release factor 1 like)
- PIGH (phosphatidylinositol glycan anchor biosynthesis class H)
- SRGN (serglycin)
- OGFRL1 (opioid growth factor receptor like 1)
- AXIN1 (axin 1)
- WDR62 (WD repeat domain 62)
- NPPA (natriuretic peptide A)
- RAB28 (RAB28, member RAS oncogene family)
- USF2 (upstream transcription factor 2, c-fos interacting)
- EGR3 (early growth response 3)
- POTEKP (POTE ankyrin domain family member K, pseudogene)
- ABCF2 (ATP binding cassette subfamily F member 2)
- PKN1 (protein kinase N1)
- PRPF6 (pre-mRNA processing factor 6)
- OR2H2 (olfactory receptor family 2 subfamily H member 2)
- PIGV (phosphatidylinositol glycan anchor biosynthesis class V)
- BPI (bactericidal permeability increasing protein)
- ZC3H12A (zinc finger CCCH-type containing 12A)
- PICK1 (protein interacting with PRKCA 1)
- IGFBP7 (insulin like growth factor binding protein 7)
- N4BP1 (NEDD4 binding protein 1)
- BCAP29 (B cell receptor associated protein 29)
- PDLIM7 (PDZ and LIM domain 7)
- MINDY3 (MINDY lysine 48 deubiquitinase 3)
- PIK3CG (phosphatidylinositol-4,5-bisphosphate 3-kinase catalytic subunit gamma)
- GSDMD (gasdermin D)
- NDST1 (N-deacetylase and N-sulfotransferase 1)
- FASTK (Fas activated serine/threonine kinase)
- AGRP (agouti related neuropeptide)
- ZNF518A (zinc finger protein 518A)
- TRA2A (transformer 2 alpha homolog)
- ZC4H2 (zinc finger C4H2-type containing)
- FCGR2A (Fc gamma receptor IIa)
- LINC03124 (long independently transcribed non-coding RNA 3124)
- THTPA (thiamine triphosphatase)
- MEF2D (myocyte enhancer factor 2D)
- CRELD1 (CRELD disulfide isomerase 1)
- KMO (kynurenine 3-monooxygenase)
- RASGRP2 (RAS guanyl releasing protein 2)
- TNFRSF13B (TNF receptor superfamily member 13B)
- ATP10A (ATPase phospholipid transporting 10A (putative))
- PTMA (prothymosin alpha)
- PPP1R16B (protein phosphatase 1 regulatory subunit 16B)
- PPP1R10 (protein phosphatase 1 regulatory subunit 10)
- SF3A2 (splicing factor 3a subunit 2)
- POGZ (pogo transposable element derived with ZNF domain)
- PKD2L1 (polycystin 2 like 1, transient receptor potential cation channel)
- IDS (iduronate 2-sulfatase)
- WWC3 (WWC family member 3)
- MAGOH2P (mago homolog 2, pseudogene)
- GIT1 (GIT ArfGAP 1)
- CCR1 (C-C motif chemokine receptor 1)
- AGGF1 (angiogenic factor with G-patch and FHA domains 1)

Decreased expression (100):
ACADM ALG8 ATAD5 ATG101 ATP11B BCL7B BCOR BEX1 CASP8AP2 CD302 CDK8 CENPC CLDN15 COQ9 CPOX CSNK2A2 CZIB DDA1 DEXI DLEU2 DPM1 ELP4 EMC6 ERMP1 EXTL2
FAM117A FTO GFOD1 GPATCH2 GPS1 GSTM2 GTF3C4 HYOU1 IFIT1 IKZF5 INPPL1 KCTD20 KIFC1 LAP3 MAEA MAPKAPK5 MFHAS1 MKNK1 MOAP1 MOSPD1 MPP1 MRPS15 MS4A6A MUTYH MXRA7
NAGK NCBP3 NCSTN NDUFA1 NMD3 NOC2L NUBP1 OSGEPL1 P2RX1 PARG PDHX PLEKHF2 PSAT1 PSMC4 PTBP2 PTPN4 PWP2 RAB1B RBM28 RCBTB2 RESF1 SAE1 SAMHD1 SEMA4D SIRT1
SLC12A2 SLC17A9 SLC36A1 SMG9 SNX10 STAM TBL3 TMEM106B TMEM184C TOM1L1 TPCN1 TSPAN14 TTC17 TTC4 UQCC1 USP8 USPL1 UTP11 VCPKMT VPS39 WASHC5 WRN XKR8 XPC ZNF140

Gene set: methyldopa-1619
